CPC019 VCAP 24H-BRD-K38340366-10.0
Homo sapiens, Enrichr library LINCS L1000 Chem Pert

Set type: genes differentially expressed after treatment with a drug or compound
Resource: https://clue.io/

Up-regulated or higher (63):
TRIB3, TIMM17B, FDFT1, BBS9, CLDN9, HBB, ALOX5AP, COX7A2, CIAO3, HNRNPC, ITIH3, LYRM1, RASGRF1, SOD2, ARMC8, ANKRD27, COL5A1, FRAT2, FRAT1, GNPDA1, SLC29A1, ELF5, APPBP2, TFDP1, SRC,
LSR, ACOT13, ATM, RNASEH2A, CCDC25, ARIH2, APOE, PLEKHH3, DAXX, OXCT1, TGFBR2, EGFR, CHIC2, PTPN21, GK, PSME2, NTRK2, CDKL5, CREB3L1, EPS8L1, NQO2, FUBP1, GPLD1, GPATCH3, ATP5MJ,
APAF1, PLXNB1, RIMS2, INTS9, PRX, CYP2D6, GUCA2B, STAT5B, SLC3A2, H2AC8, HAX1, CPT1A, LAGE3

Down-regulated or lower (57):
GFER, LDAH, CABIN1, IL16, AGR2, PNMA2, HAND2, CBFA2T2, LPGAT1, LRP3, AKR1C1, AMOT, ATF5, TRIB1, DOCK9, ALG12, KAZN, DDX19A, NOSIP, SGF29, STIP1, TARBP1, AP1S1, ITGB4, HLA-DRA,
CDC40, IKBKB, ALDH3B1, PPP2R5D, TENT4A, TACC2, GUF1, GZMK, SMNDC1, COPB2, ATP5PF, NRG1, ME2, RBM6, C6, VPS72, TMEM258, ANGPT2, AMZ2, MBNL2, GPAA1, CYP4A11, CACFD1, NR4A3, FGF2,
BZW1, HGF, DPP6, KCNF1, CDK1, NAXD, CDV3
